GJB5
Homo sapiens, Harmonizome dataset CM4AI KOLF21J CRISPRi Gene Perturbation Atlas

gap junction protein, beta 5, 31.1kDa. This gene encodes a member of the beta-type (group I) connexin family. The encoded protein is a gap junction protein involved in intercellular communication related to epidermal differentiation and environmental sensing. This gene has been linked to non-small cell lung cancer. [provided by RefSeq, Nov 2012] (NCBI Entrez Gene Database, 2709)

Set type: gene perturbation
Association: gene-gene perturbation associations by differential expression of gene A following perturbation of gene B
Measurement: gene expression by RNA-seq

Increased expression (243):
KCNC2 ANKRD65 P2RX1 TMEM236 GATA4 DDC C20orf204 FCMR WFDC6 PTCRA OR2B6 CEACAM5 SUN3 ACOT1 IRAG2 PLVAP CRB1 ITGAD PRDM12 OIT3 EPCIP DEPP1 BLNK GMFG SST
ARHGEF15 ZNF503 CLEC5A SLC6A7 TXNDC8 PLIN1 VTN RASL10A MYL10 ENPP6 GPR52 GPR37L1 INHBC SLC6A4 PCDHB7 AVP SMIM5 TDRD6 TRIM77 TNIP3 RDH8 RAB36 TLX2 TYRP1 PAX6
GJB4 SKOR1 PAX3 CYP4A11 PGBDF HGD HES3 ARMC12 SLC9A2 MYH13 TLR6 C1orf162 TMEM233 DUSP8 CATSPER3 GATA1 OR2L2 NPFF CSF3 FGFBP1 FAM131C PTH IL1R1 FRK RGS21
CELA2A GDF9 SCN10A AXDND1 CD48 CD70 LY6K TAS2R5 PDILT COL19A1 XPNPEP2 TMPRSS11A HLF RAET1E ZNF705B BPIFA2 HPR ERVFRD-1 TUBA3E DMP1 PCDHA3 OR5H2 LIPJ LIPF SLFN11
PRDM16 KCNA6 TPSB2 TRADD C22orf42 WNT7A RUMY3 KCNN4 VWA7 DSC1 ARMH2 CATSPERZ OLFML1 ZNF541 CST7 VXN EFCAB3 SV2C CYP1A1 MKRN3 H2BC3 MS4A8 H3C3 CAPSL SERPINB2
HLA-DMB GAS2L2 NPY2R SYT8 BTG4 TEKTL1 QRFP LHX2 CRHBP CATIP FSHR CHRNA1 SPDYE8 PNMA6F FGR ANKRD55 GFRAL LY6G6C TRARG1 LVRN CHRM4 ZBED6 TGM4 SDSL PADI4
PADI6 PNLIPRP2 IL17B MGAT4D DSPP EN1 TPRX1 HBA2 RD3 EPHB3 NWD2 STEAP4 DCSTAMP PLGLB2 GAL3ST2 MYOCOS ESAM MPP4 ALPG FCN3 SPRN ALDOB CSF3R LPAR5 CROCC2
LTB4R2 GPR35 CTSO MUSTN1 ANKRD31 HTR7 ZNF296 NALCN TMEM43 TRIO PHYH KIF21B RANGAP1 BLTP1 ZFP1 CHST7 SPMIP2 MID2 NME8 CLDN23 PDE6C POFUT1 SMARCA4 RFX3 TEFM
COPS9 RAB37 POLR2M OARD1 THOC7 PLEKHA3 BEND3 CEMIP ANOS1 MAST4 USP40 KDM1A PDCL2 MTNAP1 CSPG4 SLC24A1 GFUS FUBP3 SLC52A1 ATP2B3 NSA2 FUS SLC27A4 SNX5 MKNK2
HPS6 GPAM DENR NSUN2 FXYD1 PSMC3IP CSNK1E TTC9 TARBP1 LRRC75B ODF2L CHAMP1 CLTB POLR3G DKK3 CTTNBP2 CENPW ZNF443

Decreased expression (101):
- CYP26A1 (cytochrome P450 family 26 subfamily A member 1)
- ZFP57 (ZFP57 zinc finger protein)
- PPP1R36 (protein phosphatase 1 regulatory subunit 36)
- FOSL1 (FOS like 1, AP-1 transcription factor subunit)
- XKR9 (XK related 9)
- BRINP3 (BMP/retinoic acid inducible neural specific 3)
- DLL4 (delta like canonical Notch ligand 4)
- CTAGE9 (CTAGE family member 9)
- GABRB1 (gamma-aminobutyric acid type A receptor subunit beta1)
- KY (kyphoscoliosis peptidase)
- HES2 (hes family bHLH transcription factor 2)
- RUFY4 (RUN and FYVE domain containing 4)
- NTSR1 (neurotensin receptor 1)
- TRAF3IP3 (TRAF3 interacting protein 3)
- EPO (erythropoietin)
- ADRA1D (adrenoceptor alpha 1D)
- LRRC38 (leucine rich repeat containing 38)
- SCT (secretin)
- NPFFR1 (neuropeptide FF receptor 1)
- ENTPD3 (ectonucleoside triphosphate diphosphohydrolase 3)
- AANAT (aralkylamine N-acetyltransferase)
- ALX3 (ALX homeobox 3)
- CSAG3 (CSAG family member 3)
- TAS1R1 (taste 1 receptor member 1)
- FAM186B (family with sequence similarity 186 member B)
- RUNX3 (RUNX family transcription factor 3)
- HCN2 (hyperpolarization activated cyclic nucleotide gated potassium and sodium channel 2)
- PTPN22 (protein tyrosine phosphatase non-receptor type 22)
- CNTNAP4 (contactin associated protein family member 4)
- NXPH4 (neurexophilin 4)
- CD96 (CD96 molecule)
- ACTL10 (actin like 10)
- PCDHB12 (protocadherin beta 12)
- WDR93 (WD repeat domain 93)
- NXPE1 (neurexophilin and PC-esterase domain family member 1)
- MAP4K4 (mitogen-activated protein kinase kinase kinase kinase 4)
- ADGRL4 (adhesion G protein-coupled receptor L4)
- COL8A2 (collagen type VIII alpha 2 chain)
- SMG7 (SMG7 nonsense mediated mRNA decay factor)
- PNMT (phenylethanolamine N-methyltransferase)
- SMIM20 (small integral membrane protein 20)
- SPART (spartin)
- MROH7 (maestro heat like repeat family member 7)
- CHRNA3 (cholinergic receptor nicotinic alpha 3 subunit)
- IL23A (interleukin 23 subunit alpha)
- TFF3 (trefoil factor 3)
- GPER1 (G protein-coupled estrogen receptor 1)
- ZNF44 (zinc finger protein 44)
- EML3 (EMAP like 3)
- ZNF540 (zinc finger protein 540)
- UST (uronyl 2-sulfotransferase)
- PNPLA2 (patatin like domain 2, triacylglycerol lipase)
- SRSF3 (serine and arginine rich splicing factor 3)
- DMGDH (dimethylglycine dehydrogenase)
- MRPL17 (mitochondrial ribosomal protein L17)
- GRSF1 (G-rich RNA sequence binding factor 1)
- PAIP2 (poly(A) binding protein interacting protein 2)
- TLE4 (TLE family member 4, transcriptional corepressor)
- HNRNPDL (heterogeneous nuclear ribonucleoprotein D like)
- GDPD5 (glycerophosphodiester phosphodiesterase domain containing 5)
- HS1BP3 (HCLS1 binding protein 3)
- COPB2 (coat protein complex I subunit beta 2)
- PPP1R16A (protein phosphatase 1 regulatory subunit 16A)
- LCN2 (lipocalin 2)
- RPAP2 (RNA polymerase II associated protein 2)
- LLGL2 (LLGL scribble cell polarity complex component 2)
- RPSA2 (ribosomal protein SA 2)
- ZNF554 (zinc finger protein 554)
- DPH1 (diphthamide biosynthesis 1)
- TFPI (tissue factor pathway inhibitor)
- COL4A2 (collagen type IV alpha 2 chain)
- MBNL1 (muscleblind like splicing regulator 1)
- MGA (MAX dimerization protein MGA)
- TSSK6 (testis specific serine kinase 6)
- TMEM139 (transmembrane protein 139)
- ERMP1 (endoplasmic reticulum metallopeptidase 1)
- IER3IP1 (immediate early response 3 interacting protein 1)
- MIXL1 (Mix paired-like homeobox)
- DNAAF2 (dynein axonemal assembly factor 2)
- UNC45A (unc-45 myosin chaperone A)
- CCDC3 (coiled-coil domain containing 3)
- HFE (homeostatic iron regulator)
- COPS4 (COP9 signalosome subunit 4)
- WASHC5 (WASH complex subunit 5)
- HSPA14 (heat shock protein family A (Hsp70) member 14)
- ADA (adenosine deaminase)
- SKAP1 (src kinase associated phosphoprotein 1)
- AKR1B1 (aldo-keto reductase family 1 member B)
- SPG7 (SPG7 matrix AAA peptidase subunit, paraplegin)
- ARHGAP6 (Rho GTPase activating protein 6)
- SELENOM (selenoprotein M)
- GGT7 (gamma-glutamyltransferase 7)
- DSP (desmoplakin)
- GAS6 (growth arrest specific 6)
- TESC (tescalcin)
- ZNF18 (zinc finger protein 18)
- SEC31B (SEC31 homolog B, COPII component)
- XRCC5 (X-ray repair cross complementing 5)
- KLC1 (kinesin light chain 1)
- KCTD3 (potassium channel tetramerization domain containing 3)
- HTRA1 (HtrA serine peptidase 1)
